ITM2A
Homo sapiens, CM4AI KOLF21J CRISPRi Gene Perturbation Atlas, Harmonizome

Up-regulated genes (258):
RBM19 WNT7A ABCC2 AMH ERVV-2 CPA1 MOGAT3 BATF GDAP1L1 MORC1 SCGB3A1 DACT1 ROCK1 ANKRA2 ZSWIM7 TREML1 CUL4A CXCL5 PGAM4 ERICH6B MYPN SELE LSP1 CDKN2B ZNF251
NT5DC4 USH1G LGALS2 KCNE4 PCDHGA4 PCDHGB5 P2RY13 FSHR ANXA10 C1orf216 HSD17B13 AQP7 CEP97 FAM163A PKDREJ CRYGB PPP1R16A MUC20 SLC38A8 KLK3 IBSP NAPSA ZNF595 SP7 ELOVL3
SLC22A1 RFX6 OR56B1 PRDM7 GPT PCM1 SLC38A1 TOPAZ1 RUFY4 CMTM3 SLC6A17 PGD CTAGE9 SSUH2 PRRX1 PTK6 MGAM2 OR10K2 CCER2 MYRFL SLC36A3 HBZ MT3 CCDC125 STMND1
IL9R TMEM255A CASP6 CATIP MAPK7 PMIS2 ATP13A5 ELF4 FOXB1 FGR THTPA SPINK6 CLEC19A SLC39A5 PROZ ADTRP CFAP99 TMEM86A MRGPRE COL4A2 PCDHGA7 CUEDC2 OR56B2 TMIGD3 VWA7
GPR55 GSTO2 SOS2 ADGRA1 PRDM8 SLC46A2 ALG1L2 PECAM1 TECRL NPFFR1 OCA2 ITK TGM1 SLC36A2 CABLES1 TRIM22 CTXND2 BDKRB1 MAGIX MS4A15 POU2F2 MUC5B VWA3A GPD1 LMBRD2
USP50 LY9 MED27 SNX21 NT5C1B RPUSD2 SSR4 MFAP4 ZBTB17 BCL2L15 NUDCD3 DCAF12L2 FLI1 GOLGA8T IL22RA1 EMSY CNTN6 SHOX2 SLC23A3 KANK3 MAP3K19 TSPAN11 NUPR1 RPAP1 NFILZ
EBI3 FGL2 CPB2 CHD5 NPSR1 PCDHGC4 EVPLL PAGE2B MZF1 CCL15 PGM5 TMEM156 OPN4 CRYBB2 HYAL3 GOLGA8R LCP1 PORCN COX19 DNAAF1 CYSTM1 GRIA1 GAREM2 TRIM55 TSPAN19
ARMC1 PUS1 PNMA5 POU3F2 ALDH3B2 ZNF503 YPEL4 GREM1 ARMCX5-GPRASP2 ZNF599 THEMIS HECW1 CARNS1 MAGED4 STING1 DAND5 SLC1A2 GJB3 SLC45A2 C20orf202 TCN1 TUBGCP3 COXFA4L2 F2RL3 DYNAP
SLC9A3 KLK5 SLX4 GMFG IQCF3 RGS22 MRPL45 TXNL1 CCDC83 CFAP97D2 ALDH1L1 ADAMTS16 STPG3 HS3ST6 PITPNM3 NRGN SPON2 SIGMAR1 GALC CYP4A22 PCDHA10 KCNK12 TMED1 LAPTM5 ZNF138
PGA5 CRHBP OR14A16 MFNG VAV1 TPPP RAX2 SLC30A4 ZNF703 LAMB3 FGB CLEC6A PPP1R3A PCOLCE SPDEF SLC6A9 FNDC1 PRR35 FIGLA GPR142 SLC15A5 PHOX2A ATF4 FOXD1 ZEB2
FOXQ1 IL17REL RFPL1 BHLHE40 OR2A25 CFAP65 PDIA2 HMCES
